Gene set: CPC016 HEPG2 6H-ro 31-8220 mesylate-10.0
Species: Homo sapiens
Database: Enrichr library LINCS L1000 Chem Pert
Set type: genes differentially expressed after treatment with a drug or compound
Resource: https://clue.io/

Up-regulated or higher (65):
ADCY9, AFP, AHCYL2, ALDH4A1, ALDH9A1, ALDOA, ALG8, ANK2, ANXA2P1, ANXA2P2, APAF1, ASRGL1, ATXN2L, BCKDHB, CD84, CIB2, CLEC1B, CMAS, CPNE6, CST6, DOCK2, DOCK6, DPT, ETAA1, ETHE1,
F3, FTSJ1, GABRP, HUS1, IKBKB, IL22RA1, IL6ST, KAT7, KBTBD11, KHDRBS3, KLHL20, LINC00574, LMX1B, MAPRE3, MFNG, MICOS10P1, MVB12B, NOS2, NOTCH2, NR3C1, NRP1, PRAMEF11, PRAMEF12, PRKACA, PROM1,
PRPF18, PTPRJ, PYY, RALGDS, RARB, SASH3, SMC3, TAF1D, TAFAZZIN, TGFB2, TM4SF1, TMEM156, WFDC8, YWHAH-AS1, ZNF512B

Down-regulated or lower (130):
ABCA5, ABCA6, ABLIM1, ACO2, ADAMTS7, ADH7, ALDOB, ALOX12, APEH, APOE, APPBP2, ARHGAP35, ARHGEF40, ARID5B, ARL4D, ATG9A, ATP2C1, ATP5MJ, ATXN10, ATXN7L1, AUH, BAG4, BMP15, BNC2, BTG3,
C5, CA4, CACNA1I, CACNB1, CALU, CARMIL1, CBR3, CCDC93, CCN2, CCND3, CCT6A, CD8A, CEP83, CEP97, CLDN11, CORO1A, CRB1, CSH1, CTRL, CTSD, CYLD, CYP27B1, DAP, DAXX, DCAF7,
DDR2, DEPDC5, DKC1, DLEC1, DPF2, DPYSL3, DR1, DSN1, EED, EHBP1, EIF2B3, ELAC1, EPO, ERAP1, ERC2, ERGIC3, ESR1, FAM13A, FBXL12, FMO2, GMIP, GNAS, GNAT1, GOLGA2, GOSR1,
GPX7, GUCA1A, HAND2, HDAC6, HLA-E, ICAM3, IPO13, JPT2, LDLRAP1, MBNL1, MELK, MNAT1, OXA1L, PIK3R4, PKLR, PLXDC1, PLXNA1, PODXL, POLR3F, PPAT, RAB11FIP2, RFPL2, RFX1, RFX5, RLBP1,
RNASEH2A, RNH1, RPL18, RPL31, RPN1, SH3BP5, SIKE1, SLC22A1, SLC30A10, SLC38A6, SLC38A7, SLC3A2, SMNDC1, SNAPC3, SOD2, SOX11, SPINK2, SPN, SPPL2B, SPR, SQLE, SRC, SSTR3, STAT3, STAT5B,
SYNGR3, TMCO1, TMEM97, TOMM70, WASHC5
